CSNK1G3 knockdown 96h HT29
Homo sapiens, Enrichr library L1000 Kinase and GPCR Perturbations

Set type: genes differentially expressed after knockdown, knockout, mutation or overexpression of the named gene
Resource: https://clue.io/

Up-regulated or higher (300):
ABI1, ADAM15, ADAMTS13, ADAT1, ADCK2, AFF2, ALOX5, ANGEL1, ANP32A, ANXA9, AP4E1, APH1A, APOL2, ARHGEF15, ARL15, ASMTL-AS1, B3GALT5, BAX, BPESC1, BRAF, BRF1, BTBD18, BTN2A2, BTRC, C14orf93,
C9ORF38, CACNA1G, CACNB2, CAD, CASP5, CCDC144A, CCDC181, CCL24, CD160, CD300A, CDK12, CEMP1, CEND1, CES3, CFAP43, CHMP6, CLEC7A, CNNM4, COQ9, CRACDL, CRX, CRYBB2, CSH2, CSHL1, CST4,
CTSE, CUEDC2, CWF19L1, CYP17A1, CYP2F1, DBF4B, DCAF8, DCC, DELEC1, DHX38, DIPK2B, DLG2, DPY19L1P1, DVL1, DYNC2LI1, EEA1, EEF1A1, EIF5A, ELOC, EMC2, EMILIN2, ENTPD1, EPB41L1, EPHB1, EXOC2,
FAM76A, FBRS, FBXL7, FBXO4, FCGR1A, FCHO1, FGD2, FKBP14, FLAD1, FLT1, FMO1, FOSL2, FPR2, FRZB, FUT5, GALR1, GALT, GART, GAS1, GIGYF2, GLI2, GLT8D2, GM2A, GON4L, GPM6B,
GPR4, GPR50, GPR75, GRIA1, GRID2, GRIK1, H2BC3, H3-4, HABP4, HGF, HHEX, HLA-A, HNF1B, HNRNPC, HNRNPF, HOXD11, HPD, HSD17B8, HSPA6, HTR2A, IFI44, IGSF9B, IL10RB, IMMT, IMPG1,
INSRR, ISOC2, KANK3, KCNJ15, KCNJ9, KCNV1, KHDC4, KIAA0485, KLHL22, KRTAP5-8, LCN1, LDLRAD4, LRIG2, LRP1B, LTBP4, LY6G6E, LY9, LZTS3, MAP1A, MAP2K5, MAP2K6, METTL25B, MPZL2, MRPS18A, MTHFD2,
MYCNOS, MYH13, NADSYN1, NDRG3, NECAB2, NEMF, NF1, NHERF4, NOS1, NPDC1, NPHP4, NR1H3, NR2C2, NRDC, NRDE2, NRIP2, NUDT21, OCLM, OPN1SW, OR2H2, ORC3, OSGEPL1, OXSM, PACS1, PCBP2,
PCCA, PCDH11Y, PCDHGC3, PDAP1, PDCD11, PDPR, PEX5, PHKG2, PIGF, PKIG, PKNOX2, PON2, PPP1R13B, PRCP, PRDX2, PREPL, PRKAR2A, PRKCI, PRKD1, PSG11, PSME1, PTGER3, PTPN14, QPRT, RAB15,
RAB21, RAB9BP1, RAD52, RAMP2, RAP1GAP, RAPGEFL1, RASAL1, RASGRP3, RASSF1, RCVRN, RNF13, RNF2, RPA1, RPL23A, RPL39L, RPS27, RXFP3, RXRG, SCN4A, SCN9A, SEC14L5, SECTM1, SEL1L, SERINC3, SGK2,
SH2B2, SH3GLB2, SHFL, SHMT1, SIRT5, SKI, SLC22A2, SLC38A1, SLC5A4, SMCHD1, SORBS3, SOX18, STAM, STAT1, STK10, STN1, STYXL1, TAL1, TBC1D29P, TBC1D2B, TCTN1, TERT, TESPA1, TEX264, THSD4,
TJAP1, TLX2, TMEM143, TMEM248, TMEM40, TNFRSF8, TNIK, TNP2, TOMM70, TOX4, TPCN1, TPP2, TPT1, TRAPPC9, TRIP11, TRMT9B, TRPA1, TRPC4AP, TSEN2, TTC12, TTLL5, TUB, UBA7, UBE2D3, UBE2K,
UCHL5, UFSP2, UROS, VHL, VILL, WDR26, WNT5A, WRNIP1, XPNPEP2, XYLB, YWHAZ, ZDHHC14, ZMAT4, ZNF195, ZNF197, ZNF32, ZNF440, ZNF484, ZNF507, ZNF562, ZNF665, ZNF76, ZNF771, ZSCAN18, ZSCAN26

Down-regulated or lower (300):
ABCD1, ACADL, ACKR2, ADAM20, AGFG2, AIRE, AMDHD2, AQP6, ARHGEF11, ARHGEF40, ARPP19, ASTN2, ATF4, ATP2A2, ATP6AP1, ATP6V0E1, ATXN7L1, AURKC, B4GALT1, BABAM1, BAZ1B, BLMH, C12orf43, C1QB, C2orf68,
CA5BP1, CACTIN, CAMSAP1, CASP9, CASR, CBLB, CD180, CD300C, CD33, CD38, CDADC1, CDC14A, CDKN2D, CEP104, CFAP70, CFL1, CHRNE, CHST7, CLDN14, CLSTN1, CNTFR, COMMD9, COX6A1, CPLX2, CPS1-IT1,
CPSF1, CSN3, CTRL, CYP1A2, CYP2C19, CYREN, DAG1, DCLRE1B, DCTN3, DELE1, DESI1, DIAPH1, DIRAS3, DMAC2, DNAJC15, DPY19L2P2, DPYSL4, DRP2, E2F6, ECD, EEF1G, EHD1, EIF1, EIF1AX, EIF4ENIF1,
ELF2, ELP6, EMSY, ENO2, ERAL1, ERC2-IT1, EZH1, FBXO3, FEM1C, FEV, FGF16, FH, FLJ13224, FMO6P, FUS, GCDH, GCGR, GDF2, GINS3, GLP2R, GLS, GOLGA2P5, GPATCH4, GPR32, GPX3,
GRM2, H3-3B, HAGH, HCG4, HDHD5, HES2, HMGXB4, HNRNPU, HTN1, HTR1F, ICMT, IGFBP1, IGHA1, IGHMBP2, IL33R, IMPDH1, INPP5E, INPP5J, INTS15, IPCEF1, ITGB1BP1, KCNC1, KCNE1, KCNJ12, KDM5B,
KIF1C, KIR3DX1, KMT2A, KYAT1, LAIR2, LMO1, LOC100129250, LOC92249, LRRN2, LTBR, LY6G5C, MACF1, MALT1, MAST1, MED14, MED31, MELTF, MEN1, MFAP4, MIA3, MIF, MIPEP, MMRN1, MOGAT2, MORN1,
MRPL57, MSX1, MYOZ1, NAA40, NAA60, NASP, NCAM2, NCOR2, NDRG4, NDST1, NENF, NF2, NFKB2, NKX2-8, NOL12, NR2F6, OR12D2, OR52A1, OR5I1, OR7E14P, OSBPL7, OTUD7B, PARVB, PAX9, PCDHB6,
PDCD1, PEPD, PGM1, PHLDA1, PHOX2A, PIAS2, PID1, PIGH, PIMREG, PIP, PIP5K1C, PLEKHM2, PLPPR2, PLXNA3, PLXNB3, PMFBP1, PML, PMPCA, POU2F1, POU3F3, PPP2R5A, PRAMEF11, PRDM4, PRKACA, PRPF3,
PRSS3, PRSS53, PSMC3IP, PTPN2, PTPRK, PVR, RAB3D, RBM10, RBMS3, REEP5, REPS1, RHOD, RIC8B, RNF113A, RNF126P1, RNF185, ROPN1B, RPL10L, RPL19, RPS6KA1, RPS7, RRH, RSBN1, RSRC2, RUNX2,
S100A3, SAC3D1, SAMD4A, SARDH, SCAND2P, SEC61A1, SGSM2, SH2B1, SIT1, SLC14A2, SLC25A16, SLC25A38, SLC7A1, SLC9A1, SLC9D1, SMARCD1, SMR3B, SNTG2, SNX29, SPDEF, SPDL1, SPEN, SPINT3, SPRR1B, SPSB3,
SRR, STATH, STMN1, STMN2, SWAP70, TBCE, TBL1Y, TBX2, TBX4, TCF15, TCTA, TEAD3, TERF2IP, TFIP11, TGFB1I1, TGFB2, TIMP3, TLE3, TMEM131, TMEM140, TMEM59L, TMEM70, TOPORS, TREH, TREX1,
TRIM17, TRIM46, TSPY1, TUBA3D, UBXN2B, UCP3, UNC119, URGCP, URM1, VLDLR, VPS4A, WDR7, YTHDF1, ZBTB39, ZBTB44, ZC3H15, ZDHHC6, ZNF202, ZNF211, ZNF222, ZNF235, ZNF408, ZNF41, ZNF473, ZNF710
